CRCGN014_HEPG2_3H:L24
Homo sapiens, Harmonizome dataset Carcinogenome Chemical Perturbation Carcinogenicity Signatures

UnTrt perturbation at 3 h in HEPG2 (Carcinogenome)

Set type: small molecule perturbation
Association: gene-small molecule perturbation associations by differential expression of gene following small molecule perturbation
Measurement: gene expression by L1000 assay

Increased expression (30):
- STK10 (serine/threonine kinase 10)
- MYLK (myosin light chain kinase)
- ABCC5 (ATP binding cassette subfamily C member 5)
- CLPX (caseinolytic mitochondrial matrix peptidase chaperone subunit X)
- PMM2 (phosphomannomutase 2)
- PPARG (peroxisome proliferator activated receptor gamma)
- UBQLN2 (ubiquilin 2)
- PRR15L (proline rich 15 like)
- CHMP6 (charged multivesicular body protein 6)
- MCUR1 (mitochondrial calcium uniporter regulator 1)
- TEX10 (testis expressed 10)
- BACE2 (beta-secretase 2)
- WDTC1 (WD and tetratricopeptide repeats 1)
- NPDC1 (neural proliferation, differentiation and control 1)
- COPS7A (COP9 signalosome subunit 7A)
- RRS1 (regulator of ribosome synthesis 1)
- PLSCR1 (phospholipid scramblase 1)
- CCNF (cyclin F)
- PACSIN3 (protein kinase C and casein kinase substrate in neurons 3)
- CNPY3 (canopy FGF signaling regulator 3)
- EXOSC4 (exosome component 4)
- VAV3 (vav guanine nucleotide exchange factor 3)
- KIF20A (kinesin family member 20A)
- NBEAL2 (neurobeachin like 2)
- LOC100533997 (MAGEA10-MAGEA5 readthrough)
- MAGEA1 (MAGE family member A1)
- CHN1 (chimerin 1)
- CDK19 (cyclin dependent kinase 19)
- ETNK2 (ethanolamine kinase 2)
- EZH2 (enhancer of zeste 2 polycomb repressive complex 2 subunit)

Decreased expression (30):
- PCNA (proliferating cell nuclear antigen)
- CCNB2 (cyclin B2)
- CHMP4B (charged multivesicular body protein 4B)
- OXA1L (OXA1L mitochondrial inner membrane insertase)
- YTHDF1 (YTH N6-methyladenosine RNA binding protein F1)
- POLR2I (RNA polymerase II subunit I)
- MRPS2 (mitochondrial ribosomal protein S2)
- IARS2 (isoleucyl-tRNA synthetase 2, mitochondrial)
- PPP2R5E (protein phosphatase 2 regulatory subunit B'epsilon)
- MAPK13 (mitogen-activated protein kinase 13)
- ICAM3 (intercellular adhesion molecule 3)
- C2CD5 (C2 calcium dependent domain containing 5)
- TBCB (tubulin folding cofactor B)
- ZNF586 (zinc finger protein 586)
- COX6B1 (cytochrome c oxidase subunit 6B1)
- DBNDD2 (dysbindin domain containing 2)
- HLA-DMA (major histocompatibility complex, class II, DM alpha)
- NRIP1 (nuclear receptor interacting protein 1)
- WASHC4 (WASH complex subunit 4)
- ZNF146 (zinc finger protein 146)
- SNX11 (sorting nexin 11)
- SDHAF1 (succinate dehydrogenase complex assembly factor 1)
- NVL (nuclear VCP like)
- PSMD8 (proteasome 26S subunit, non-ATPase 8)
- EIF5 (eukaryotic translation initiation factor 5)
- GPATCH1 (G-patch domain containing 1)
- CKS1B (CDC28 protein kinase regulatory subunit 1B)
- BRD7 (bromodomain containing 7)
- RBM42 (RNA binding motif protein 42)
- LTC4S (leukotriene C4 synthase)
